# Glasdegib_HepG2/C3A

Organism: Homo sapiens
Source: Harmonizome dataset Tahoe Therapeutics Tahoe 100M Perturbation Atlas
Set type: drug perturbation
Association: gene-drug perturbation associations by differential expression of gene following drug perturbation
Measurement: gene expression by RNA-seq

Glasdegib perturbation in HepG2/C3A cell line (Tahoe Therapeutics)

Increased expression (100):
ERRFI1, HSP90AB1, FNDC3B, HSP90B1, TF, SPTBN1, DDIT4, AFDN, ROBO1, PLOD2, INSIG2, GBE1, ENO1, MDM2, P4HA1, HSP90AA1, DTNA, ZNF292, UACA, TNFAIP3, HSPD1, ELL2, DSCAM, FMNL2, SLC41A2,
HIVEP2, NEDD4L, RPS6, CCL20, EIF4B, RNF19A, RPS12, RBPJ, OGA, FHIP1A, GRK3, EIF3A, SESTD1, PDE8A, KMT2E, RICTOR, IGFBP1, PRELID2, WDR45B, ARFGEF3, VEGFA, MXI1, CPE, PRRC2C, NPM1,
NGLY1, MATR3, EGLN1, MLLT10, PTBP3, UBA6, KDM3A, PLIN2, SLC7A2, RPL3, PIAS2, BNIP3L, HNRNPA1, KDM7A, PHYHIPL, ASPH, ABCD3, LRMDA, MYO1B, RALGAPA2, RNF145, FAM13A, MAP4K3, PPP1CB, WNK1,
TOP1, HLF, AUH, BIRC3, CFB, SBF2, GIGYF2, WDFY2, SRRM1, USP47, GPBP1, RAPGEF1, ESYT2, RB1CC1, CDK19, CAMTA1, ARHGAP12, TNS1, LRRC1, RNF24, GOLGA4, FBXO42, LRRTM4, NDRG1, SMAP1

Decreased expression (100):
IGF2, FN1, VCL, APOB, PLCB1, NKD1, DLC1, GPC6, ITGAV, SLC38A2, BCL2L1, EGR1, LMCD1, SERPINA1, NPAS2, GAPDH, EHBP1, ANKRD1, PTCHD4, GPC3, SERPINE1, ITGB1, EXT1, TIMP1, GPAM,
SNTB1, DNAH17, SMURF2, FOXP1, ABTB3, FARP1, LIMS1, ZNF644, C3, FAM107B, LOC112694756, DCBLD2, PDLIM5, ACTN4, PAWR, MYO1E, UBASH3B, TPT1, FTL, SLC20A2, DST, BMPR2, VMP1, MRTFA, STAT1,
PTPRK, CAPZB, TNFSF14, TPM1, SRGAP1, GNB1, SLC7A1, RPL35A, RPS24, TM4SF1, RALY, DDX5, ARIH1, RIGI, ABTB2, ARHGEF18, A2M, CP, MAML2, ZBTB20, RPLP1, RNF213, THBS1, SLC6A14, PLAC8,
SPATS2L, SVIL, CDH2, KLF6, DHRS3, CTSB, STAU1, PRKCA, CADM1, SEPTIN9, NINL, FILIP1L, UGDH, SCN9A, SKI, PALLD, ACTG1, ACOX3, SYNJ2, UBE2D2, CMIP, PHACTR4, FUS, RHOB, TGFBI
